Gene set: Tristetraprolin Targets Nos2 Colonic GSE123345 1
Species: Mus musculus
Database: Enrichr library RNAseq Automatic GEO Signatures Mouse
Study: GSE123345
Set type: genes differentially expressed between conditions of a GEO RNA-seq study

Up-regulated or higher (250):
Rpl19, Igkv12-41, Atp5mc3, Atp5f1d, Mrpl28, Dhrs7b, Rpl35rt, Slc25a5, Akr1a1, Atp5if1, Ndufs6, Rps23, Nudt14, Ndufa9, Rpl41, D8Ertd738e, Gm10053, Cox19, Edf1, Atp5me, Eno3, Cox7b, Ormdl2, Cbr2, Acy1,
Dbi, Krtcap2, Mfap4, Espn, Pex39, Aldh1b1, Selenow, Ccl6, Dctpp1, Lgals1, Psmb1, Pet100, Elob, Myl6, Rpl27, Ndufa11, Gmpr, Chchd10, Sec61b, Tomm6, Svbp, Tmsb4x, Rpl7a, Rps15, Rps19,
S100a11, Ndufa12, Hint1, Rpl36al, Sem1, Ndufa5, Cisd1, Ptgr1, Sh3bgrl3, Pycard, Prdx2, Pcbd2, Gm13736, Gadd45gip1, Cox5a, GM42742, Rpl28, Ppp1r14d, Smdt1, Atp5pd, Tmem258, Ndufb9, Mgst1, Blvrb, Uqcc2,
Pla2g10, Ppib, CAAA01147332.1, Naa38, Rpl23a, Upk1a, Cox5b, Gm7536, Gng5, Krt19, Atp5po, Rps8, Rps23-ps1, Wfdc2, Ndufb7, Calml4, Ppia, Taldo1, Bsg, Rps27l, Rps29, Ssr4, Rpl24, Acta1, Aldoa,
Gstp2, Rpl18a, Cope, Uba52, Eif3k, Actg2, Sec61g, Ndufs3, Gmfg, Cox6b1, Uqcr11, Chmp2a, Gstt2, Rpl13a, Cops9, S100a4, Rpl39, Rpl28-ps1, Ifi30, Rpl29, Tnni1, Aurkaip1, Ufc1, S100g, Tpm2,
Entpd2, Uqcrfs1, Gstp1, Gm12254, Atp5pf, Gm3336, Ndufb8, Atp5mg, Atp5mk, Rpl9-ps7, Coxfa4, Gm5766, Plp2, Atox1, Lgals3, Abracl, Ndufa8, Rps16, Gm9794, Hcfc1r1, Mapk13, Uqcr10, Snrnp25, Rpl38, Atp5mf,
Mrpl52, Ifitm2, Rpl37a, Smim22, Rps26, Atp5mc1, Cdk2ap2, S100a13, S100a6, Atp5f1e, Rps2-ps10, Cox4i1, Tpi1, Pyy, Gpx1, S100a10, Rps9, Rpl8, Rpl34, Wbp1, Ddt, Ndufv3, Mrpl30, Tle5, Rpl35a,
Pglyrp1, Mea1, Hexa, Selenom, Cisd3, Etfb, Gm10275, Ndufs8, Rab25, Fis1, Ndufa11b, Swi5, Rpl36, Gm15501, Ndufs4, Pfdn6, Mrps21, Rps11, Rpl36-ps12, Rpl14, Rps21, Cyc1, 2200002D01Rik, Tm2d1, Itpa,
Bag1, Ndufs2, Cox6a1, Glrx, Mustn1, Cox8a, Rpl18, Gm8797, GM11518, Rps10, Cox7a1, Tma7, Tm6sf2, Tecr, S100a1, Serf2, Oaz1, Mrpl23, Atp6v1g1, Sdhc, Dynlt1b, Ndufa13, Atp5mj, Rps12-ps3, Uqcrq,
Cib1, Coro1b, Dynlrb1, Chchd2, Septin5, Ap2s1, Cox7c, Rplp1, Tstd1, Ftl1, Ndufa10, Myl12b, Cox7a2, Gm8304, Snrpd2, Arpc3, Rps24, Tomm7, Rpl32, Gapdh-ps16, Ifi27, Trappc6a, Rps13, Gm42814, Zfp36

Down-regulated or lower (250):
AC132444.6, Adcy9, Adgrb3, Adnp, Ago3, Ahctf1, Alms1, Amd-ps3, Amy2a5, Ank2, Ap4e1, Arfgef3, Arhgap31, Arhgap35, Arhgef12, Atad2b, Atl3, B3gnt2, Baz2b, BC005561, BC049352, Bmpr2, Bnc2, Bpifc, Brwd1,
Caps2, Cd209c, Cdc42bpa, Cdkl5, Cep170, Cers6, Cfap91, Chd6, Cmah, Cpa6, Cpne3, Crebbp, Csnk2a1-ps3, Cxcr2, Dgkg, Dgkh, Dgki, Dhdh, Dip2b, Crp, Dmd, Dmxl2, Dnajc1, Dst, Dtnb,
Eid3, Elp1, Epg5, Evi2, Fam193a, Farp2, Fat1, Fat4, Fbn2, Fgd4, Fry, Fsd1l, Gja8, Gje1, Gm12335, Gm14391, Gm14654, Gm14735, GM17555, Gm18422, GM20678, Gm20696, Gm20708, Gm21769, GM21962,
Gm2223, Gm27149, Gm28439, Gm28635, Gm37102, Gm37601, Gm38356, Gm42669, Gm42718, Gm42857, Gm42878, Gm43498, Gm43540, Gm44578, Gm44715, Gm44845, Gm45038, Gm4735, Gm5464, Gm5697, Gm5784, Gm5987, Gm6264, Gm6480, Gm6483,
Gm9742, Gm9938, Gpam, Grk4, Gsg1l, H1f1, H1f3, H1f4, H2ac10, H2ac11, H2ac12, H2ac13, H2ac20, H2ac4, H2ac8, H2bc11, H2bc12, H2bc14, H2bc15, H2bc18, H2bc3, H2bc7, H2bc8, H3c1, H3c11,
H3c15, H3c2, H3c6, H3c7, H3c8, H4c1, H4c11, H4c14, H4c16, H4c2, H4c3, H4c4, Hectd4, Hipk2, Hmcn2, Hspg2, I830077J02Rik, Igf1r, Ighv13-2, Rif1, Ints7, Itgav, Kcnq3, Kdm7a, Kif5c,
Klhl11, Lcorl, Lmbrd2, Lnpep, Lrrc75b, Lrrk2, Lrrtm2, Luc7l2, Map1b, Map3k13, Map3k20, Mast1, Mast4, Mcm3ap, Mdc1, Mdn1, Mef2a, Mga, Atr, Mrgprc2-ps, Mrip-ps, Mycbp2, Myo5a, Myo9a, Mysm1,
N4bp2, N4bp2l2, Nf1, Nr2c2, Nt5c1a, Ntrk3, Pax6, Pclo, Pdpr, Pds5b, Pfas, Pla2r1, Plekhg2, Ppargc1b, Prdm11, Ptpn14, Ralgapa1, Rbms3, Rbpj-ps3, Reg2, Rictor, Rpap3-ps2, Sanbr, Sdk2, Sgcd,
Shank3, Siglec1, Skint8, Slc7a1, Slc8a1, Slc9a7, Snapc3, Spata1, Spg11, Styx, Syne2, Syne3, Sytl2, Tab3, Tasor, Tead1, Tenm1, Thsd4, Thsd7b, Tln2, Trio, Ttc14, Tubgcp5, Tulp1, Ubr1,
Usp17la, Utrn, Veph1, Vps13b, Wdfy3, Xpo4, Yeats2, Zbed6, Zbtb46, Zeb2, Zfhx4, Zfp236, Zfp26, Zfp280d, Zfp407, Zfp442, Zfp445, Zfp488, Zfp607a, Zfp738, Zfp770, Zfp871, Zfp953, Zik1, Zmat1
